Set: CPC008 VCAP 24H-ncgc00242344-01-10.0
Species: Homo sapiens
Database: Enrichr library LINCS L1000 Chem Pert
Set type: genes differentially expressed after treatment with a drug or compound
Resource: https://clue.io/

Up-regulated or higher (22):
ATRX, CRTAP, FRMPD4, HOXB8, NUDT21, PLPBP, PLSCR2, PLXDC1, PODXL, POLR3F, PRX, RPA2, SERPINB13, SERPINB3, SLC29A1, SLC30A10, SLC38A6, SLC38A7, SOX11, SQLE, SRGN, TBC1D9

Down-regulated or lower (5):
- AAGAB (alpha and gamma adaptin binding protein)
- ASB4 (ankyrin repeat and SOCS box containing 4)
- COX7C (cytochrome c oxidase subunit 7C)
- CPA2 (carboxypeptidase A2)
- DBP (D-box binding PAR bZIP transcription factor)
